# BRD-A13084692_troglitazone_PC3_24.0_h_10.0_um

Organism: Homo sapiens
Source: Harmonizome dataset LINCS L1000 CMAP Signatures of Differentially Expressed Genes for Small Molecules
Set type: small molecule perturbation
Association: gene-small molecule associations by differential expression of gene following small molecule perturbation
Measurement: gene expression by L1000 assay

Increased expression (39):
1060P11.3, ASNS, ASPN, ATF3, CDKN1A, CLCA4, COL10A1, COL14A1, CRABP2, CSTA, CTAG2, CXADR, DDX21, DSG3, HMOX1, IGL, IL1B, IL1R2, IL1RN, ITGB5, JUN, KRT13, KRT6A, LY6D, LYZ,
MMP11, MYBL2, MYC, PRKCD, REG1A, REG1B, S100A8, SERINC5, SERPINF1, SFN, SLC7A5, SPRR1A, SPRR1B, SPRR3

Decreased expression (15):
ATP1B1, BNIP3, DKK1, DUSP4, H2BC5, IKZF1, IRS2, MAF, PDGFC, POSTN, RASGRP1, SFTPB, TFPI, TGFBR2, THBS1
